# UNC93B1

Organism: Homo sapiens
Source: CM4AI KOLF21J CRISPRi Gene Perturbation Atlas, Harmonizome

Up-regulated genes (214):
ACOXL, ACSL6, AKR7L, ALDOB, ANAPC13, AQP7, ARHGEF39, ARSF, ASMT, AWAT2, B3GNT3, BGN, BPNT1, BTBD3, BTNL3, C10orf53, C5, C9orf57, CC2D2B, CCL3L3, CCND2, CCNI2, CD22, CD6, CDH26,
CETP, CFDP1, CHIT1, CHMP6, CIMAP2, CIMIP2C, CLDN16, COX6A2, CST1, CTSF, DAPL1, DAPP1, DDIT4, DHX36, DMP1, DNAH8, DNASE1L2, DNPH1, DUOXA2, EDN3, ELP6, EMCN, ERICH4, ESPNL, F2R,
FABP12, FAIM2, FAM81B, FCMR, FIMP1, FMNL1, FOXD4, FOXE1, FOXJ2, GDPD3, GET3, GH1, GNG14, GPD2, GPR179, GPR26, GYPB, H2BK1, H3-5, H4C15, HAL, HMX3, HTRA4, HUS1B, IL5,
INTS11, IZUMO2, KLC3, KRT15, KRT86, LBX2, LILRB1, LLPH, LMOD2, LOC107986837, LRTM3, LY6S, MAGEA10, MBLAC1, MGAT4D, MGST1, MIER1, MOGAT3, MPC2, MR1, MS4A15, MTPAP, MUC20, MYO1G, NAV2,
NBPF3, NCR3, NDUFA1, NEK9, NIM1K, NPLOC4, NPNT, NSG2, OOSP1, OR51A7, OR52L1, OR7C1, ORM2, OTP, OXER1, PANK3, PCDHA13, PCDHA7, PCDHB1, PCDHGA1, PHOSPHO1, PHOX2A, PKD2L1, PLAAT4, PLCH2,
PLIN1, POU3F2, PPP1CC, PPP1R14B, PPP1R7, PRG4, PRODH2, PSKH2, PSMD7, PTPN13, PTPN22, PTTG1, PWP2, RAB40AL, RABGEF1, RALY, RPS15A, SAG, SAMD7, SCRG1, SERPINC1, SET, SF1, SIAH3, SIX3,
SLC22A25, SLC35G5, SLC39A5, SLC52A1, SLC5A8, SLC6A20, SLC6A5, SMAP2, SMC2, SMIM9, SMYD4, SNRPA1, SNX9, SORT1, SOST, SPDYE11, SPINK6, SRGN, SRPK3, SSC5D, STMND1, SYN2, SYNE3, TAL1, TAS2R19,
TCEA3, TCIM, TG, TGM6, THBD, THUMPD2, TMEM63A, TNFRSF11B, TNFSF15, TOP2A, TP53AIP1, TPGS2, TPR, TRAF3IP3, TRIM15, TRPC5OS, TRPC7, UBA7, UBE2NL, UCK2, ULK2, UNC5D, UPRT, USP26, UTS2,
VEGFD, VIP, WDFY4, WDR64, WFDC11, WNT10B, WNT2, ZBTB2, ZFP3, ZNF285, ZNF334, ZNF587, ZNF625, ZZZ3
